Organism: Homo sapiens
Source: Harmonizome dataset CMAP Signatures of Differentially Expressed Genes for Small Molecules
Set type: small molecule perturbation
Association: gene-small molecule associations by differential expression of gene following small molecule perturbation
Measurement: gene expression by microarray

Increased expression (98):
ABCC9, ABCG4, AGAP2, ALDOB, ALPL, AMPH, ANGPTL2, AQP1, ATP10A, ATXN2L, AVIL, BLVRA, BTN3A2, C11orf16, CADM3, CHD5, CLTCL1, CNGB3, CREBZF, CROCCP3, DCTN1, DRC3, DST, DTNB, EBF2,
EFR3B, ENG, ERN1, EZH1, FABP6, FBXL8, FRMD4B, FUT6, HAMP, HAS1, HDAC6, HESX1, HEXA, HOXD11, HTR1D, ID4, IFI6, IFITM1, INHA, ITPR2, JPH3, KANK2, KCNF1, KCNJ5, KCNN1,
KCNS1, L3MBTL1, LCK, LCOR, LILRB3, LOC79999, LRCH4, LTB4R, MAPK8IP3, MCF2L, MEAK7, MGAT3, MLNR, MUC4, NPPA, ORM1, OTOR, P2RX7, PAK4, PIK3IP1, PLA2G3, PLG, POLDIP3, POMC, POU1F1,
PPP1R2C, PPP2CB, PRDM14, PTGIS, RAP1GAP, RFX2, RSPH14, SEMA6D, SFTPB, SH3BP2, SHOX2, SLC22A1, SLC7A8, SPTBN5, SRSF5, STOML1, SULF1, TCL6, TGM4, TRPM1, TSHB, TUBB7P, XIST

Decreased expression (98):
- ADAMTS5 (ADAM metallopeptidase with thrombospondin type 1 motif 5)
- AKAP5 (A-kinase anchoring protein 5)
- ALOX12P2 (arachidonate 12-lipoxygenase pseudogene 2)
- ANXA2P1 (annexin A2 pseudogene 1)
- APOLD1 (apolipoprotein L domain containing 1)
- ARC (activity regulated cytoskeleton associated protein)
- ARSB (arylsulfatase B)
- AURKC (aurora kinase C)
- BBC3 (BCL2 binding component 3)
- BCL2L13 (BCL2 like 13)
- CACNA2D2 (calcium voltage-gated channel auxiliary subunit alpha2delta 2)
- CBS (cystathionine beta-synthase)
- CCDC85C (coiled-coil domain containing 85C)
- CD82 (CD82 molecule)
- CIRSR (corepressor of RBPJ and splicing regulator)
- CNNM1 (cyclin and CBS domain divalent metal cation transport mediator 1)
- COPZ2 (coat protein complex I subunit zeta 2)
- CUZD1 (CUB and zona pellucida like domains 1)
- CWF19L1 (CWF19 like cell cycle control factor 1)
- DGCR11 (DiGeorge syndrome critical region gene 11)
- DNM3 (dynamin 3)
- DTX2 (deltex E3 ubiquitin ligase 2)
- EGFL7 (EGF like domain multiple 7)
- ELOVL4 (ELOVL fatty acid elongase 4)
- ELP6 (elongator acetyltransferase complex subunit 6)
- EML4 (EMAP like 4)
- EREG (epiregulin)
- ERO1B (endoplasmic reticulum oxidoreductase 1 beta)
- FAABTP (fatty acid amide binding transmembrane protein)
- FAM53B (family with sequence similarity 53 member B)
- FBXO31 (F-box protein 31)
- FKBP5 (FKBP prolyl isomerase 5)
- GCNT2 (glucosaminyl (N-acetyl) transferase 2 (I blood group))
- GPRIN2 (G protein regulated inducer of neurite outgrowth 2)
- GRAMD1C (GRAM domain containing 1C)
- GREB1L (GREB1 like retinoic acid receptor coactivator)
- H2AC15 (H2A clustered histone 15)
- HDAC11 (histone deacetylase 11)
- HNRNPA3P1 (heterogeneous nuclear ribonucleoprotein A3 pseudogene 1)
- HOXB2 (homeobox B2)
- IFIT2 (interferon induced protein with tetratricopeptide repeats 2)
- ITK (IL2 inducible T cell kinase)
- ITPKA (inositol-trisphosphate 3-kinase A)
- KLC2 (kinesin light chain 2)
- KLF13 (KLF transcription factor 13)
- KLHL36 (kelch like family member 36)
- L2HGDH (L-2-hydroxyglutarate dehydrogenase)
- LHPP (phospholysine phosphohistidine inorganic pyrophosphate phosphatase)
- LRRC15 (leucine rich repeat containing 15)
- MACF1 (microtubule actin crosslinking factor 1)
- MAGEF1 (MAGE family member F1)
- MAPK8 (mitogen-activated protein kinase 8)
- MICAL1 (microtubule associated monooxygenase, calponin and LIM domain containing 1)
- MITF (melanocyte inducing transcription factor)
- MN1 (MN1 proto-oncogene, transcriptional regulator)
- MTA2 (metastasis associated 1 family member 2)
- NDNF (neuron derived neurotrophic factor)
- NOCT (nocturnin)
- NPIPB3 (nuclear pore complex interacting protein family member B3)
- NSUN6 (NOP2/Sun RNA methyltransferase 6)
- ONECUT2 (one cut homeobox 2)
- OPA3 (outer mitochondrial membrane lipid metabolism regulator OPA3)
- PACS1 (phosphofurin acidic cluster sorting protein 1)
- PAQR5 (progestin and adipoQ receptor family member 5)
- PDE12 (phosphodiesterase 12)
- PDK1 (pyruvate dehydrogenase kinase 1)
- PLBD1 (phospholipase B domain containing 1)
- PLD2 (phospholipase D2)
- PLEKHG6 (pleckstrin homology and RhoGEF domain containing G6)
- POM121 (POM121 transmembrane nucleoporin)
- PPP2R3B (protein phosphatase 2 regulatory subunit B''beta)
- PPT2 (palmitoyl-protein thioesterase 2)
- PREX2 (phosphatidylinositol-3,4,5-trisphosphate dependent Rac exchange factor 2)
- RBMS3 (RNA binding motif single stranded interacting protein 3)
- REM1 (RRAD and GEM like GTPase 1)
- RNF43 (ring finger protein 43)
- SAYSD1 (SAYSVFN motif domain containing 1)
- SCIN (scinderin)
- SCML2 (Scm polycomb group protein like 2)
- SCUBE3 (signal peptide, CUB domain and EGF like domain containing 3)
- SH3TC1 (SH3 domain and tetratricopeptide repeats 1)
- SLAMF7 (SLAM family member 7)
- SLC16A6 (solute carrier family 16 member 6)
- SYCP2 (synaptonemal complex protein 2)
- TBC1D8B (TBC1 domain family member 8B)
- TBL1XR1 (TBL1X/Y related 1)
- TCEAL2 (transcription elongation factor A like 2)
- THNSL1 (threonine synthase like 1)
- TSNAXIP1 (translin associated factor X interacting protein 1)
- TUBA3D (tubulin alpha 3d)
- WDR19 (WD repeat domain 19)
- WDR4 (WDR4 tRNA N7-guanosine methyltransferase non-catalytic subunit)
- WDR91 (WD repeat domain 91)
- ZC2HC1C (zinc finger C2HC-type containing 1C)
- ZNF329 (zinc finger protein 329)
- ZNF408 (zinc finger protein 408)
- ZNF415 (zinc finger protein 415)
- ZNF702P (zinc finger protein 702, pseudogene)

Gene set: tolbutamide-3804
